# Stripak Chemotherapy P21 P27 GSE145618 1

Organism: Homo sapiens
Source: Enrichr library RNAseq Automatic GEO Signatures Human
Set type: genes differentially expressed between conditions of a GEO RNA-seq study

Up-regulated or higher (250):
MRNIP, PTPRR, RP11-598P20.5, DSC2, OSBPL7, DUSP13B, RHOBTB1, MROH1, NCF2, FSCN1, COL7A1, P4HA2, CYP26B1, FSTL3, EGFLAM, MEGF8, KDELR3, PLEKHG4, BAIAP3, ELMOD1, GCNT3, MYO15B, RNF145, RASGRP3, STX3,
MAGED4, KCNE1, ZNF345, H2BC12, PLEKHS1, TM4SF19, MCEE, SHC4, ZNF117, DAAM1, RHOQ, L1CAM, PPM1H, RP5-1187M17.10, VLDLR, F11R, PLAT, APOL1, CSPG4, IGF2, CLN8, STC1, GPR87, SERPINB2, NEK10,
TMEM63B, P4HA1, CDHR3, MILR1, ENTR1P1, GPR37, AADAC, HSPB8, ASB12, C6orf132, CPA4, RAC2, PTPRE, GLIS1, RNASEL, PLB1, TNFSF13B, THEMIS2, H2AC6, PCDHGA5, IL1B, GALNT12, SCNN1A, GALNT17, H2BC5,
CREB3L1, ISCA1P1, AQP3, SERPINB7, CSGALNACT2, ITGB5, GDPD5, DNER, EFR3B, SLC12A8, CRISPLD2, CD177, RAB3A, IL1RN, PLD1, ACTR3C, CHPF2, KCNAB2, RGS4, RAB3D, HNRNPA1P33, UNKL, INTS6L, PDCL3P4, CDKN1A,
H2BC11, ZNF114, CALCR, TGFBI, TPBG, MALL, POFUT2, APOL2, SNAI1, LPCAT1, RETREG1, CD24, AFP, MPZ, PCDH1, ITGA7, MALRD1, ABCD1, SUN3, SLC29A4, S1PR1, ZSWIM8, ATG4A, LOX, LIPG,
PROCR, AFAP1L2, GCKR, CCDC68, CDR2L, RRAD, ANK3, APLN, SLC26A7, LAMA1, ALS2CL, GFRA1, PANX2, B3GNT9, RETSAT, MATN2, ABCB6, ERICH6B, PSORS1C1, SLC2A3, DOCK3, GIPR, TRAF1, CALHM5, PDK1,
POPDC3, TNFSF15, AMPD3, PI16, DGKI, MMP1, DESI2, PDGFB, PHEX, SEMA3B, IFNLR1, ANGPTL2, PLCXD1, LIF, SLC8B1, SLAMF7, IFIT3, CDC42BPG, CUL7, EEIG1, BMP1, ARID3A, CD276, TECPR2, CLTRN,
DYNC1I1, ZC3H12A, HKDC1, MAMDC2, NEBL, MAGED1, FAM219A, KCP, CCR7, UAP1L1, SRPX2, SLC12A4, GPR132, SNN, HHAT, AIM2, APH1B, STING1, CRLF2, RPL17-C18orf32, MYO7A, H4C8, TP53INP1, PAPPA, TCF4,
CDA, MFGE8, NHSL3, ADAMTS16, AKR1B10, PDZK1, MLLT11, CSF2, VSIR, KIAA0319, GABARAPL1, LGALS9B, CXCL16, TNIK, SYTL2, MAGED4B, AKR1C7P, MXRA8, SPTB, TMEM156, MISP, TNXB, PHTF1, SLC9A9, MAPK13,
MGAT5B, TRIM54, RP11-766F14.2, ADGRF4, EGLN3, MAPK8IP3, RP11-443P15.2, TINAGL1, ABCA13, FITM2, SEMA7A, CNTNAP3P1, ANGPTL4, ENTPD3, ANXA8, CFAP251, BHLHE40, SLC16A12, STYK1, BHLHE41, PLA2R1, MAPRE3, B4GALNT1, TLCD2, STX16-NPEPL1

Down-regulated or lower (250):
ABHD3, ACOT4, ACTB, ACTG1, ADORA2A, AEN, AGPAT5, AHCY, AKIRIN2, ALDH1L1, ALX3, ANXA6, AP1M1, APOBEC3C, APOBEC3D, APOBEC3G, ARL4C, ARMCX4, ARPIN, ARRDC4, ASF1B, ATF4, ATP6V1G1, AUNIP, AURKA,
AXL, BACE2, CAND2, CCNB1, CCND2, CCNE1, CCNF, CCNG1, CCNJ, CCNK, CD83, CD96, CDC20, CDCA7, CDCA8, CEACAM19, CEACAM5, CENPU, CFAP157, CHAF1A, CIDECP1, CNN2, COL27A1, COTL1, CSNK1E,
DAZAP1, DAZAP2, DDX10, DENND10, DENND2A, DEPDC1B, DHRS11, DKC1, DMBT1, DMTN, DNAJB12, DNAJC9, DPYSL2, DSCC1, E2F2, EFNB1, EIF3D, EIF3L, EIF5, EMC3-AS1, ENO1, ETF1, FAM120AOS, FANCI, FBLN1,
FHIP1B, FKBP4, FLOT1, FOSL1, FOXD3, G3BP1, G6PD, GJA1, GLE1, GMPS, GOLPH3, GPR3, GSK3A, HMGB3, HNRNPA0, HNRNPR, HSP90AA1, HSP90AB1, HSPD1, IL10RB, IMPA2, IMPDH1, ITGA10, JPT2, KCNJ14,
KHDRBS3, KIF2C, KIFC1, KLF15, KNSTRN, KPNA2, LAP3, LAS1L, LEF1, LGR6, LIG1, LPAR1, LZIC, MARVELD2, MATN3, MCM2, MCM3, MCM4, MCM5, MCM6, MCM7, MED15, MEGF6, MEN1, MEST,
MEX3D, MICB, MLLT6, MPZL2, MRPL42, MSH6, MSL3B, MTFR1, MTFR1L, MVB12B, NAA50, NAGA, NALF1, NASP, NFATC2IP, NFIB, NFIX, NHEJ1, NNT, NOL10, NPAS2, NUCKS1, NUDCD1, NUDCD3, NUDT15,
NUDT3, NUF2, OPN3, P3H4, PAICS, PARD6A, PARP1, PDE7B, PHETA2, PHF19, PIGM, PLK1, PNMA2, POLR1E, POLR2D, POLR2G, PPIL1, PPP1R11, PPP1R8, PPP2R2A, PPP4R1, PRIM1, PRMT5, PRR11, PSAT1,
PSMC1, PTGES3L-AARSD1, PTP4A2, PUM3, PXDC1, PYGL, RAB40C, RAB41, RABL3, RAD51D, RALBP1, RBM38, RCC2, RNPEP, RP11-111F5.2, RPL4, RPP25L, RRM1, RSRC1, SCLY, SDC1, SEMA3F, SET, SINHCAF, SLC43A1,
SLC43A3, SLC6A9, SMARCE1, SNAPC1, SND1, SPG21, SPNS2, SRR, SSB, SSRP1, STARD7, STRIP1, SUV39H1, TADA2A, TAF12, TBC1D13, TCOF1, TFAP4, THOC1, TIMM44, TIMP2, TK2, TKT, TNFAIP1, TNFSF18,
TPD52, TRIM14, TSPAN33, TTC7B, TTLL11, TUBA1B, TUBGCP3, TWNK, TYMS, UHRF1, UMAD1, UNG, VDAC1, VIPR1, WRNIP1, XK, YKT6, ZIC2, ZNF184, ZNF239, ZNF25, ZNF395, ZNF512B, ZSCAN16, ZYX

Study: GSE145618
